# ALDH7A1

Organism: Homo sapiens
Source: Harmonizome dataset LINCS L1000 CMAP CRISPR Knockout Consensus Signatures
Set type: gene perturbation
Association: gene-gene associations by differential expression of gene A following perturbation of gene B
Measurement: gene expression by L1000 assay

aldehyde dehydrogenase 7 family, member A1. The protein encoded by this gene is a member of subfamily 7 in the aldehyde dehydrogenase gene family. These enzymes are thought to play a major role in the detoxification of aldehydes generated by alcohol metabolism and lipid peroxidation. This particular member has homology to a previously described protein from the green garden pea, the 26g pea turgor protein. It is also involved in lysine catabolism that is known to occur in the mitochondrial matrix. Recent reports show that this protein is found both in the cytosol and the mitochondria, and the two forms likely arise from the use of alternative translation initiation sites. An additional variant encoding a different isoform has also been found for this gene. Mutations in this gene are associated with pyridoxine-dependent epilepsy. Several related pseudogenes have also been identified. [provided by RefSeq, Jan 2011] (NCBI Entrez Gene Database, 501)

Increased expression (248):
GAPDH, METRN, RNASE1, MICAL2, GATM, CTSH, SLC39A8, AQP4, TXNDC9, DHCR24, QPCT, PLIN2, ENC1, FPGS, GPNMB, MCUB, SFTPC, SFTPD, CADM1, SORL1, ZBTB18, MS4A1, NPC2, CYP4B1, CNOT4,
MAGEA3, SLC19A2, DLK1, CHI3L2, GPR137B, RRAGD, BACE2, MLPH, CRIP1, IFI30, CD59, COMP, FKBP10, TLCD3A, PRPS2, FABP7, EIF1AY, AGR2, CDH3, ITGAV, PPP1R3C, NEDD9, FKBP1B, IRAG2, ICA1,
EPHX1, GALNT1, HACD3, CTSE, GLIPR1, COMMD8, GNG5, ITGBL1, VOPP1, IGFBP2, GOLT1B, NSG1, RPS4Y1, CALB1, MAP7, EIF4E2, LY96, LAMP5, CDC42EP3, QKI, PPT1, PPP2R3C, IPO13, LAPTM4B, ICAM2,
BGN, C4BPA, TSLIG3A, CYB5R1, PXMP4, DPYSL2, ATIC, FBP1, NINJ2, NLRP2, AKR7A2, STARD7, ABCC5, AEBP1, ACP5, DNMT3A, NDNF, PKIA, PLBD1, RELB, NAT1, RUBCNL, PON2, KCNJ15, RMDN1,
PGC, AK1, IRX5, NSL1, ST3GAL5, GTF3A, LTBP2, COLEC11, COCH, EPHB2, TSPAN5, MB, HILPDA, TSNAX, AKR7A3, DNAJC12, SWAP70, CAVIN3, AIF1, ARID4A, TREM1, HMGCS2, RHOB, GLB1L2, TNFSF13,
FKBP14, RHOBTB3, RNF128, COL11A1, KCNS3, ABHD2, TRAF5, HAL, AK4, P4HA1, PON3, CEMIP, GPRC5A, CYBRD1, QDPR, NRIP3, MLF1, ARL6IP5, RASSF2, ZNF586, IL1R1, NBN, LSP1, PAK1, PLEKHB1,
SF3A2, TNFRSF21, SNX11, TUBA4A, FUT8, GRSF1, UGDH, CILP, CISH, ALOX5, SDC4, FAM114A1, RNASET2, FEZ1, TOR1A, SCGB1A1, POLR2I, ELOVL1, CNR1, AP2B1, AIMP2, PDK3, THY1, FPR1, RRAGA,
NKX2-1, SAMSN1, SRPX2, MRPL19, INHBA, QPRT, CST3, PKM, SFTPA2, AMIGO2, MED28, PPIE, MYCL, GPX2, LY86, COL2A1, COA7, MYB, BIK, SFRP4, LCP1, ADGRE1, INTS7, COPZ2, FGFR3,
VCAN, GSTO1, EEIG1, STK38L, IKBKE, ZNF226, MARCKSL1, PLAAT3, SH3TC1, VPS41, LORICRIN, SELPLG, CYP2B6, FAR2, AURKA, NUAK1, BTG2, GNPTAB, SULT1B1, ZFP36L1, MR1, MYO5A, MLH1, IGF2BP2, RFTN1,
MRPL57, YTHDF1, SELENOW, STK26, TGFBI, ARHGDIB, LYRM1, GPN1, CFI, RABGAP1L, DIRAS3, ACSS3, IFITM2, GUCY2C, ADO, MSRB1, AGT, CD4, PAN2, RAB29, CCL15, CD1E, ANXA6

Decreased expression (250):
FHL1, TIMP3, FABP4, SFRP1, ADH1B, S100A8, COL15A1, CHRDL1, HLA-B, TFPI2, S100A9, G0S2, IFI27, GPX3, ALDH7A1, MEIS1, A2M, BAMBI, PTCH1, NCK1, SERPINB2, CAV1, ADIPOQ, CANX, OLFM1,
XPO7, RPL10, SORBS1, CTNNA1, TUBB6, GOLGA8A, GABRE, CYP26B1, ZBTB35, GPATCH8, CXCL10, HLA-F, AKR1C3, RTN1, KIF14, GRB7, PI3, S100A7, CAV2, PCK1, HOXB2, CXADR, GEM, CNOT6, EMP1,
HNRNPAB, BASP1, ACTG2, EHBP1, LY6E, PLIN1, CHD9, PTTG1, AKR1B10, DEFB1, PITX1, PANK3, PLPP3, ASPH, OGT, RGS5, MAPK9, NELL1, IRF1, ARG2, MGAT4B, GAS1, BTG3, PPP1R1A, CXCL11,
DMXL1, SLC26A2, PSMB9, IRS2, PPP1R15A, CA2, KRT15, PDE4B, KIF20A, PNISR, TCERG1, CLINT1, CXCL14, RUNX1T1, FAM13B, PPP2CA, CALD1, TARBP1, RSRP1, PRNP, TFAP2C, GABRP, CXCL9, ITGA6, SERPINB3,
CLCA4, GRAMD2B, PPL, GNE, PER3, NUSAP1, HSPA13, ABHD6, ATP2A2, BTAF1, PGD, SERPINB4, SLAMF7, HMG20B, GZMA, KMT2A, FAF2, CLCA2, KLF4, ITM2A, NPTXR, CFDP1, RHOA, SPRED2, CCL8,
PTPRM, SOX11, DMTF1, AUH, C3, MCM2, MEN1, SNX1, PJA2, CHAC1, H1-10, MYOF, TUBB2A, NDUFS4, GABBR1, STOM, HLA-C, TXN, ASPM, CD69, RCAN1, SPRY1, PDCD6, RIN2, DDX3X,
IFIT1, NNT, MICAL3, ABCG2, SLC1A3, CSRP2, DUSP5, KRT5, CFAP20, NHS, NT5E, NPM1, TGM1, MFAP4, SPRR1A, SLC7A1, PKD1P1, HLA-DPA1, CES1, UAP1, KRT14, HNRNPA1, TNS1, FCGBP, ADAMTSL3,
RGCC, DDX41, SV2B, MED1, RNF130, SLC25A1, ABCB1, STC1, KLRK1, ZCCHC14, CLDND1, VNN1, CLK4, ITIH5, LAMB3, NEAT1, PCGF2, CLIP1, SEMA3G, LARP1, FAM193B, AKR1C2, KRT13, COG7, CPM,
LDB2, IFI44L, AMOTL2, TRIO, ADAMTS5, MAML1, NEMP1, RCOR1, IL2RG, GSDMB, PLXDC1, DLG5, AKR1C1, GNG11, RUFY1, L1CAM, NPIPA1, HNRNPH3, BEX4, CYP3A5, ITSN1, MACROH2A2, SNHG32, STMN2, DSG3,
ENPEP, ZDHHC17, GNAS, CRISP3, CX3CL1, PRC1, PRP4K, FKBP11, PBX1, PTN, VAMP1, PDZK1, TNC, SNRK, RNF44, ERAP1, LHFPL6, NPY, SPARCL1, BRD8, APLP2, CNOT8, HBP1, GZMB, CAMK2N1

Link: https://ncbi.nlm.nih.gov/gene/501
